Compound: serotonin
Species: Homo sapiens
Database: DSigDB
Evidence: expression signature from Connectivity Map microarrays

Down in HL60 cells (1):
- SLC16A3 (solute carrier family 16 member 3)
